Organism: Mus musculus
Source: Enrichr library HDSigDB Mouse 2021
Set type: gene signatures collected for Huntington's disease research
Resource: https://www.hdinhd.org/

Genes (68):
Acss3, Actb, Anapc16, Ankrd29, Aqp4, Arfgef3, Arhgef26, Arl8b, Bmpr1b, Bpnt2, Brms1l, Cab39, Cdc50a, Clip3, Cybrd1, Diras1, Dtna, Ensa, Erich3, Etnk1, Fbxl16, Gabrg1, Gfm2, Gjb6, Glis3,
Gna13, Gpcpd1, Gsk3b, Hspa8, Igdcc4, Il17rd, Irag1, Jam3, Kcnq5, Lifr, Lix1, Lmbr1, Mkks, Mkx, Ndufa10, Ngef, Nhsl1, Nlk, Oxr1, Papln, Pax6, Pde1a, Pdk4, Pptc7, Prdm16,
Reps2, Rfx4, Rxfp1, Scoc, Slc14a1, Slc60a1, Slc7a2, Smad5, Sox2, Ston2, Sytl4, Tgfb2, Ufm1, Vta1, Vxn, Yap1, Zic2, Znrf3

Set: HD Markers In Human Motor Cortex (HG-U133A) E-AFMX-6
Study: E-AFMX-6
